Organism: Homo sapiens
Source: Enrichr library LINCS L1000 Chem Pert
Set type: genes differentially expressed after treatment with a drug or compound
Resource: https://clue.io/

Up-regulated or higher (41):
AMT, USP14, ESR1, AMZ2, LOC100170939, KCND3, NRG1, ANK2, B3GALT1, ABCB6, APBB2, HDGFL3, ERGIC3, HMBS, MISP, BNC2, SYNGR3, PTK2B, METTL4, MAGEB2, MAP2K4, TMEM258, AMDHD2, ZNF839, NOC2L,
HGD, LOXL1, FKBP1A, RPAP1, DICER1, BAG4, SLC27A3, GALNT10, CACNA1I, DDX31, CYTH1, ADH5, CLOCK, IGHM, HADHA, CASKIN2

Down-regulated or lower (18):
EXT1 WIPF2 CXCL2 DIMT1 HLA-DMA POP4 TOR1AIP1 CYP51A1 CSNK1A1 ACOX1 GATD3 COPS7B CFAP298 MEST RAE1 NET1 COPS8 TAOK2

Gene set: CPC016 MCF7 24H-su 5416-10.0
